Organism: Homo sapiens
Source: Enrichr library LINCS L1000 Chem Pert
Set type: genes differentially expressed after treatment with a drug or compound
Resource: https://clue.io/

Up-regulated or higher (112):
- PCDH7 (protocadherin 7)
- BGN (biglycan)
- THBS2 (thrombospondin 2)
- HSPB7 (heat shock protein family B (small) member 7)
- FGFR2 (fibroblast growth factor receptor 2)
- PALLD (palladin, cytoskeletal associated protein)
- BST2 (bone marrow stromal cell antigen 2)
- KLK11 (kallikrein related peptidase 11)
- CAPN1 (calpain 1)
- PDZK1IP1 (PDZK1 interacting protein 1)
- GREM1 (gremlin 1, DAN family BMP antagonist)
- LSR (lipolysis stimulated lipoprotein receptor)
- ASS1 (argininosuccinate synthase 1)
- HOXC10 (homeobox C10)
- CD24 (CD24 molecule)
- IFI6 (interferon alpha inducible protein 6)
- SCNN1A (sodium channel epithelial 1 subunit alpha)
- EDN1 (endothelin 1)
- RAB31 (RAB31, member RAS oncogene family)
- NPR3 (natriuretic peptide receptor 3)
- IRF7 (interferon regulatory factor 7)
- CXCL10 (C-X-C motif chemokine ligand 10)
- CRYAB (crystallin alpha B)
- SULF1 (sulfatase 1)
- HSPA2 (heat shock protein family A (Hsp70) member 2)
- ACKR3 (atypical chemokine receptor 3)
- TACSTD2 (tumor associated calcium signal transducer 2)
- COL9A2 (collagen type IX alpha 2 chain)
- CYB561 (cytochrome b561)
- ARG2 (arginase 2)
- C1S (complement C1s)
- NEDD9 (neural precursor cell expressed, developmentally down-regulated 9)
- SERPINB9 (serpin family B member 9)
- DEFB1 (defensin beta 1)
- NFKBIA (NFKB inhibitor alpha)
- TYMP (thymidine phosphorylase)
- CFLAR (CASP8 and FADD like apoptosis regulator)
- MX1 (MX dynamin like GTPase 1)
- ALDH2 (aldehyde dehydrogenase 2 family member)
- MDK (midkine)
- JUND (JunD proto-oncogene, AP-1 transcription factor subunit)
- STAT1 (signal transducer and activator of transcription 1)
- PLAAT3 (phospholipase A and acyltransferase 3)
- TNFAIP8 (TNF alpha induced protein 8)
- IL1RN (interleukin 1 receptor antagonist)
- SORBS1 (sorbin and SH3 domain containing 1)
- WFDC1 (WAP four-disulfide core domain 1)
- NMU (neuromedin U)
- HLA-DQB1 (major histocompatibility complex, class II, DQ beta 1)
- ARID5B (AT-rich interaction domain 5B)
- HOMER2 (homer scaffold protein 2)
- ITGA7 (integrin subunit alpha 7)
- SLC4A4 (solute carrier family 4 member 4)
- IFITM1 (interferon induced transmembrane protein 1)
- GATM (glycine amidinotransferase)
- ACTC1 (actin alpha cardiac muscle 1)
- ITGAV (integrin subunit alpha V)
- HLA-DQA1 (major histocompatibility complex, class II, DQ alpha 1)
- CEACAM6 (CEA cell adhesion molecule 6)
- MUC1 (mucin 1, cell surface associated)
- IFIT1 (interferon induced protein with tetratricopeptide repeats 1)
- SCGB1D2 (secretoglobin family 1D member 2)
- IL1R1 (interleukin 1 receptor type 1)
- ISG15 (ISG15 ubiquitin like modifier)
- CDR2L (cerebellar degeneration related protein 2 like)
- TNFSF10 (TNF superfamily member 10)
- PLPP1 (phospholipid phosphatase 1)
- TPM2 (tropomyosin 2)
- IGFBP5 (insulin like growth factor binding protein 5)
- LITAF (lipopolysaccharide induced TNF factor)
- ADCY9 (adenylate cyclase 9)
- LOC100505650
- MCAM (melanoma cell adhesion molecule)
- LCN2 (lipocalin 2)
- IRF9 (interferon regulatory factor 9)
- RARRES2 (retinoic acid receptor responder 2)
- DEPTOR (DEP domain containing MTOR interacting protein)
- SERPINB2 (serpin family B member 2)
- PAX8 (paired box 8)
- ENPP2 (ectonucleotide pyrophosphatase/phosphodiesterase 2)
- VLDLR (very low density lipoprotein receptor)
- WFDC2 (WAP four-disulfide core domain 2)
- IL32 (interleukin 32)
- SPON2 (spondin 2)
- CSRP2 (cysteine and glycine rich protein 2)
- FILIP1L (filamin A interacting protein 1 like)
- PLAAT4 (phospholipase A and acyltransferase 4)
- KRT17 (keratin 17)
- SAMSN1 (SAM domain, SH3 domain and nuclear localization signals 1)
- SLPI (secretory leukocyte peptidase inhibitor)
- TMSB15A (thymosin beta 15A)
- NXN (nucleoredoxin)
- TNFAIP3 (TNF alpha induced protein 3)
- NUPR1 (nuclear protein 1, transcriptional regulator)
- MPPED2 (metallophosphoesterase domain containing 2)
- GLUL (glutamate-ammonia ligase)
- IGFBP3 (insulin like growth factor binding protein 3)
- HLA-DRA (major histocompatibility complex, class II, DR alpha)
- MSLN (mesothelin)
- CFB (complement factor B)
- ICAM1 (intercellular adhesion molecule 1)
- IDH2 (isocitrate dehydrogenase (NADP(+)) 2)
- GPC1 (glypican 1)
- IFI27 (interferon alpha inducible protein 27)
- BAMBI (BMP and activin membrane bound inhibitor)
- GBP1 (guanylate binding protein 1)
- C1R (complement C1r)
- HSPB8 (heat shock protein family B (small) member 8)
- C3 (complement C3)
- RGS1 (regulator of G protein signaling 1)
- VCAM1 (vascular cell adhesion molecule 1)
- NEFH (neurofilament heavy chain)

Down-regulated or lower (55):
STX1A TSPAN6 HSP90AA1 ITGA6 JADE2 TM4SF1 STK10 RRS1 PHLDA1 MAP7 CDC42 PRMT1 EIF5A IL13RA2 NT5E SCML1 EREG FAH FABP4 EGR1 CCND1 IGF2BP3 GLRX FOSL1 C6orf62
FABP5 FJX1 ELK3 HPCAL1 PPARG CYTL1 AKR1C3 HSD17B2 UTP18 COL2A1 CKS2 REEP5 EIF1AX XIST PRR7 YWHAE MAPK6 RAC2 NOP16 SPRY2 SRSF7 ITGB5 ALDH5A1 TGFBR2 CD52
ENO1 DUSP6 HMGA2 DKK1 SLC20A1

Gene list: LJP005 HA1E 24H-PD-0325901-10
